LJP006 MCF10A 3H-ZSTK-474-3.33
Homo sapiens, Enrichr library LINCS L1000 Chem Pert

Set type: genes differentially expressed after treatment with a drug or compound
Resource: https://clue.io/

Up-regulated or higher (90):
BTG1, PTGIS, BASP1, EFEMP1, SFRP1, PTK2, GJA1, NUPR1, CPA3, NNMT, PROM1, DHRS3, TFPI, CADPS2, SYNE2, TPSAB1, APOD, CXCL12, TSPAN6, RARRES1, CBLB, EFNA1, TPSB2, MYH11, DEPP1,
IGF1R, DDX3Y, KLHL24, GPX4, VCAN, H2BC12L, ADH1B, PLAAT3, VAV3, AKR1C3, EZR, PLAAT4, FOXN3, KDM5D, NFIB, BLNK, MGP, YPEL5, AKR1C1, HERPUD1, GABRP, KRT7, TSC22D3, AKR1B10, DST,
DUSP1, SLC35A3, TFPI2, STAR, AKR7A2, S100P, FBN1, TMEM47, CSTA, TMT1A, PAWR, MFAP5, ALDH1A1, EIF1AY, CCNG2, LIMCH1, LY6E, TCF4, CBR3, H2BC12, CD24, PSAP, VCAM1, SIK1, IMPA2,
BCL6, TM4SF1, FOXO3, CCL19, CDKN1B, HOXA5, IGFBP7, HOXC6, C7, CP, DPYSL2, CLU, AKR1C2, CHIC2, HBP1

Down-regulated or lower (59):
ACTN1, ADGRE5, ADORA2B, AKAP12, BAG3, BCL2A1, CCND1, CCND2, CD74, CDC25A, CLNS1A, CSNK1E, CXCL3, CXCL8, DACH1, DDX21, DKK3, DNTTIP2, EGR3, EMP1, F3, FLRT3, FOSL1, GAL, HBEGF,
HES1, HMGCS1, IL1B, JMJD6, JUN, KLK10, LEF1, LHX2, LRRN3, LYPD1, MAT2A, MXRA5, NCAM1, NELL2, NOP16, PFKFB3, PHLDA1, PHLDA2, PI3, PPBP, PPIF, PRPF4, PTGS1, RCBTB2, RRS1,
SACS, SCG2, SCML1, SERPINB2, SLC7A1, STEAP1, TFRC, TMEM158, VCL
